Gene set: CPC013 VCAP 24H-hy-50877-10.0
Species: Homo sapiens
Database: Enrichr library LINCS L1000 Chem Pert
Set type: genes differentially expressed after treatment with a drug or compound
Resource: https://clue.io/

Up-regulated or higher (104):
AAGAB, ABL1, ACTR1A, ADAMTS2, ADGRB3, ADH5, AGRN, AIMP2, AKT1, AMT, AMZ2, AP3S2, APOBR, ARHGAP28, ARHGEF7, ASMT, ATAT1, ATN1, ATP6V0C, ATXN3L, ATXN7L1, AURKA, AZI2, BABAM2, BAX,
BCAT1, BLOC1S1, C9, CA12, CACNA1D, CACYBP, CALM1, CAPRIN1, CAPRIN2, CASKIN2, CBLL1, CCDC144A, CCL5, CCR9, CD6, CD84, CDH2, CDHR1, CDK2, CDKN2D, CDS2, CEP83, CEP97, CFAP45, CHRDL1,
CIB2, CLSPN, COG7, CPNE1, CREBBP, CRISP3, CRK, CXCR1, CYB5B, CYBB, CYP1A1, CYP2A7, DAP, DEPDC5, DLK2, DNAH3, DNAJC9, DYNLL1, EEF1G, EIF1AX, ERBB3, ESRRA, FANCI, GABRA4, GAR1,
GNAQ, GNB5, GPER1, GREM2, GYS1, H4C4, HDLBP, HESX1, HGF, HNRNPH2, INPP4B, LOXL1, MAN2B1, MSH6, NET1, NMT1, NTRK2, PCNX4, PHGDH, PLAAT2, PLS1, RPL39L, SCP2, SPP1, SPX,
STK10, TENT4A, TP53, UTP25

Down-regulated or lower (118):
- PKLR (pyruvate kinase L/R)
- TEAD3 (TEA domain transcription factor 3)
- APMAP (adipocyte plasma membrane associated protein)
- L1CAM (L1 cell adhesion molecule)
- IKBKE (inhibitor of nuclear factor kappa B kinase subunit epsilon)
- NPEPL1 (aminopeptidase like 1)
- ATP6V1A (ATPase H+ transporting V1 subunit A)
- ATP5F1D (ATP synthase F1 subunit delta)
- ZNF783 (zinc finger protein 783)
- LAMA4 (laminin subunit alpha 4)
- NPY (neuropeptide Y)
- PRAMEF11 (PRAME family member 11)
- ATF1 (activating transcription factor 1)
- DKK3 (dickkopf Wnt signaling pathway inhibitor 3)
- CAB39 (calcium binding protein 39)
- GABPB1 (GA binding protein transcription factor subunit beta 1)
- REEP4 (receptor accessory protein 4)
- KDM4A (lysine demethylase 4A)
- DLEC1 (DLEC1 cilia and flagella associated protein)
- ZNF83 (zinc finger protein 83)
- COPZ1 (coat protein complex I subunit zeta 1)
- LOC644450
- CRLF1 (cytokine receptor like factor 1)
- TRPM3 (transient receptor potential cation channel subfamily M member 3)
- TGFBR2 (transforming growth factor beta receptor 2)
- CCNE2 (cyclin E2)
- PRAMEF12 (PRAME family member 12)
- KCNQ2 (potassium voltage-gated channel subfamily Q member 2)
- KAT8 (lysine acetyltransferase 8)
- SLC29A1 (solute carrier family 29 member 1 (Augustine blood group))
- ZNHIT3 (zinc finger HIT-type containing 3)
- NFIB (nuclear factor I B)
- PPP4C (protein phosphatase 4 catalytic subunit)
- ACLY (ATP citrate lyase)
- NTRK2 (neurotrophic receptor tyrosine kinase 2)
- EPHX2 (epoxide hydrolase 2)
- IGFALS (insulin like growth factor binding protein acid labile subunit)
- PPP1R14B (protein phosphatase 1 regulatory inhibitor subunit 14B)
- TRAM2 (translocation associated membrane protein 2)
- PPP1CA (protein phosphatase 1 catalytic subunit alpha)
- TAF6 (TATA-box binding protein associated factor 6)
- CASP1 (caspase 1)
- DTX2 (deltex E3 ubiquitin ligase 2)
- PPFIBP2 (PPFIB scaffold protein 2)
- MOCS2 (molybdenum cofactor synthesis 2)
- CAPG (capping actin protein, gelsolin like)
- VEGFA (vascular endothelial growth factor A)
- IPO7 (importin 7)
- NUP88 (nucleoporin 88)
- IFNGR1 (interferon gamma receptor 1)
- NPAS2 (neuronal PAS domain protein 2)
- ZWILCH (zwilch kinetochore protein)
- KRT6A (keratin 6A)
- NPM1 (nucleophosmin 1)
- BTD (biotinidase)
- NPHS1 (NPHS1 adhesion molecule, nephrin)
- IQSEC3 (IQ motif and Sec7 domain ArfGEF 3)
- ENDOU (endonuclease, poly(U) specific)
- NRP1 (neuropilin 1)
- IMPDH1 (inosine monophosphate dehydrogenase 1)
- NOX1 (NADPH oxidase 1)
- ZBTB24 (zinc finger and BTB domain containing 24)
- PHC1 (polyhomeotic homolog 1)
- DTNB (dystrobrevin beta)
- IER3IP1 (immediate early response 3 interacting protein 1)
- ITCH (itchy E3 ubiquitin protein ligase)
- HSPG2 (heparan sulfate proteoglycan 2)
- ANKRD12 (ankyrin repeat domain 12)
- CALU (calumenin)
- NRSN2 (neurensin 2)
- IL22RA1 (interleukin 22 receptor subunit alpha 1)
- ZNF79 (zinc finger protein 79)
- PRX (periaxin)
- NENF (neudesin neurotrophic factor)
- NRIP3 (nuclear receptor interacting protein 3)
- SYT11 (synaptotagmin 11)
- INPP5D (inositol polyphosphate-5-phosphatase D)
- PATJ (PATJ crumbs cell polarity complex component)
- ZWINT (ZW10 interacting kinetochore protein)
- IFNA14 (interferon alpha 14)
- IL12A (interleukin 12A)
- TBC1D1 (TBC1 domain family member 1)
- ZNHIT6 (zinc finger HIT-type containing 6)
- RTN3 (reticulon 3)
- PGAM1 (phosphoglycerate mutase 1)
- PTPN21 (protein tyrosine phosphatase non-receptor type 21)
- WSB2 (WD repeat and SOCS box containing 2)
- TAF4 (TATA-box binding protein associated factor 4)
- ADGRE3 (adhesion G protein-coupled receptor E3)
- ID3 (inhibitor of DNA binding 3)
- CTTN (cortactin)
- MAPRE3 (microtubule associated protein RP/EB family member 3)
- LAMP2 (lysosome associated membrane protein 2)
- CXCR4 (C-X-C motif chemokine receptor 4)
- NFKBIE (NFKB inhibitor epsilon)
- CUL9 (cullin 9)
- PPIA (peptidylprolyl isomerase A)
- PCNA (proliferating cell nuclear antigen)
- ICA1 (islet cell autoantigen 1)
- SMYD3 (SET and MYND domain containing 3)
- NPM3 (nucleophosmin/nucleoplasmin 3)
- RREB1 (ras responsive element binding protein 1)
- L1TD1 (LINE1 type transposase domain containing 1)
- LIN7A (lin-7 cell polarity scaffold A)
- PDIA3 (protein disulfide isomerase family A member 3)
- RPA1 (replication protein A1)
- ANK2 (ankyrin 2)
- BNIP3 (BCL2 interacting protein 3)
- ID4 (inhibitor of DNA binding 4)
- DCAF11 (DDB1 and CUL4 associated factor 11)
- IGF2R (insulin like growth factor 2 receptor)
- PRDM5 (PR/SET domain 5)
- ZCCHC24 (zinc finger CCHC-type containing 24)
- B4GALT7 (beta-1,4-galactosyltransferase 7)
- ADARB1 (adenosine deaminase RNA specific B1)
- ZNHIT2 (zinc finger HIT-type containing 2)
- KLHL26 (kelch like family member 26)
- WASHC3 (WASH complex subunit 3)
